Set: GSE232631_0_v_1_brca2_mouse
Species: Mus musculus (genes given as human orthologs)
Database: Harmonizome dataset RummaGEO Gene Perturbation Signatures
Description: mammary epithelium basal cells wildtype bio rep strain mmtvcre brca2(fl/fl) trp53(fl/+) wt vs mammary epithelium mature luminal cells mmtvcre/brca2/trp53 knockdown bio rep strain mmtvcre brca2(fl/fl) trp53(fl/+) (ml) brca2ko (RummaGEO, )
Study: GSE232631
Link: https://rummageo.com/term-search?q=GSE232631
Set type: gene perturbation
Association: gene-gene perturbation associations by differential expression of genes across RNA-seq samples from NCBI GEO
Measurement: gene expression by RNA-seq

Decreased expression (1489):
AARD, ABAT, ABCA9, ABCB1, ABCD2, ABCE1, ABI3BP, ABL2, ABTB3, ACKR1, ACKR2, ACKR3, ACKR4, ACSL4, ACTA2, ACTG2, ACTN1, ACVR2A, ADAM12, ADAM19, ADAM22, ADAMTS1, ADAMTS10, ADAMTS18, ADAMTS2,
ADAMTS20, ADAMTS4, ADAMTS5, ADAMTS7, ADAMTS9, ADAMTSL2, ADAMTSL3, ADCY4, ADCY7, ADGRA2, ADGRB2, ADGRF5, ADGRG1, ADGRL3, ADORA1, ADORA2B, ADRB2, AEBP1, AEBP2, AFF3, AGGF1, AGPAT4, AGRN, AHCTF1, AHDC1,
AK1, AK4, AKAP11, AKAP12, AKAP19, ALDH1L2, ALDH2, ALPK2, ALPL, AMDHD1, AMOTL1, ANG, ANGPTL2, ANGPTL4, ANK2, ANKRD29, ANKRD44, ANO4, ANO5, ANTXR1, ANTXR2, ANXA6, AOC3, AOPEP, AP1S2,
APBB1IP, APLP1, APLP2, APOBEC1, APOE, APP, AQP1, AQP9, ARC, ARHGAP20, ARHGAP22, ARHGAP23, ARHGAP42, ARHGAP44, ARHGEF10, ARHGEF17, ARHGEF39, ARHGEF40, ARHGEF9, ARID5A, ARIH1, ARL13B, ARL4C, ARL4D, ARL5C,
ARSJ, ART4, ARTN, ASAP1, ASB2, ASIC4, ASPH, ASPN, ASXL3, ATF4, ATOH8, ATP1A1, ATP1B3, ATP2A2, ATRNL1, ATXN1, ATXN7, AXL, AZIN1, B3GALNT2, B3GNT5, B4GALT2, B4GALT5, B4GALT6, BAG3,
BAG5, BAMBI, BAZ1A, BBLN, BCAM, BCAT1, BCL7C, BCOR, BDNF, BEGAIN, BEND3, BGN, BIRC2, BLTP1, BMP1, BMP7, BNC1, BOC, BRD2, BRINP1, BRINP3, BRIP1, BRSK1, BRWD1, C12orf75,
C18orf54, C1orf21, C1QTNF7, C1S, C21orf91, C6orf62, CA13, CA9, CACNA1C, CACNA1D, CACNA1G, CACNA2D1, CACNB1, CACNB4, CACNG7, CADM3, CALD1, CALM1, CALM2, CALU, CAMK2D, CAMK4, CAMTA1, CAPN6, CAPNS1,
CAPRIN2, CARHSP1, CARMIL3, CASKIN1, CASQ2, CAV1, CAV3, CAVIN1, CAVIN2, CAVIN3, CBR3, CC2D2B, CCDC137, CCDC187, CCDC8, CCDC85B, CCDC88A, CCL2, CCN2, CCN3, CCN4, CCND2, CCNJL, CCNYL1, CD248,
CD302, CD34, CD36, CD63, CD84, CDA, CDC42EP3, CDC42EP4, CDCP1, CDH10, CDH11, CDH13, CDH23, CDH3, CDH6, CDK14, CDK5R1, CDKN1A, CDKN1C, CDR2, CDR2L, CDV3, CEBPB, CERS1, CFAP54,
CFAP69, CFD, CHADL, CHD1, CHD7, CHD9, CHI3L1, CHPF, CHST11, CHST15, CHST3, CHSY1, CKB, CLCF1, CLEC3B, CLIC4, CLIP2, CLIP3, CLMP, CLSTN1, CLXN, CMKLR1, CNBP, CNKSR3, CNN1,
CNN2, CNNM4, CNP, CNTLN, CNTN2, COCH, COL11A1, COL12A1, COL14A1, COL16A1, COL17A1, COL18A1, COL1A1, COL1A2, COL23A1, COL3A1, COL4A1, COL4A2, COL4A3, COL4A5, COL4A6, COL5A1, COL5A2, COL6A1, COL6A2,
COL6A6, COL7A1, COL9A2, COL9A3, COLGALT2, COQ10B, COQ8B, COTL1, CP, CPA6, CPEB1, CPED1, CPM, CPNE8, CPXM2, CREB3L2, CRIM1, CRISPLD1, CRISPLD2, CRTAP, CSDC2, CSF1, CSF2RB, CSMD1, CSNK1D,
CSRNP1, CSRP1, CTH, CTNNAL1, CTNND2, CTSC, CTSL, CTTNBP2, CX3CL1, CXCL12, CXCL14, CXCR4, CYGB, CYP1B1, CYP2S1, CYP46A1, CYP51A1, CYRIA, CYS1, DAAM2, DAB2, DACH1, DACT1, DACT3, DAG1,
DAPK2, DCBLD2, DCHS1, DCHS2, DDIT4, DDR2, DDX21, DDX3X, DDX5, DEGS1, DENND2A, DENND4A, DENND5A, DEPTOR, DGKH, DHRS9, DHX33, DIDO1, DIMT1, DIO2, DIPK2A, DIRAS2, DIS3, DKK3, DLC1,
DLK1, DLK2, DLL1, DNAH8, DNAH9, DNAJA1, DNAJB13, DNAJB9, DNAJC27, DPT, DPYSL2, DPYSL3, DRAM1, DRP2, DSE, DST, DSTN, DUSP1, DUSP14, DUSP5, DUSP6, DUSP7, DUSP9, DZIP1, EBF2,
EBF4, ECEL1, ECRG4, EDAR, EDNRA, EDNRB, EFCAB3, EFEMP1, EFHD2, EFNA5, EFNB1, EFNB2, EGFL6, EGFR, EGLN2, EGR2, EGR3, EHD2, EID3, EIF3J, EIF4A1, EIF4G2, ELAC2, ELOVL4, EMD,
EMID1, EMILIN2, EML1, ENC1, ENPP1, ENTPD1, EOGT, EPAS1, EPB41L2, EPHA2, EPHA4, EPHA7, EPHB1, EPHB2, EPHX1, ERBIN, ERCC1, EREG, ERLN, ERRFI1, ETF1, ETHE1, EVA1C, EVI5L, EVL,
EXT1, EYA1, F2R, FABP4, FAH, FAM131B, FAM13C, FAM167A, FAM169A, FAM180A, FAM222A, FAM237B, FAM43B, FAM78B, FAT2, FAT3, FAT4, FBL, FBLIM1, FBLN2, FBLN7, FBN1, FBXO30, FBXO32, FBXO33,
FBXO40, FEM1B, FERMT1, FERMT2, FGD5, FGF2, FGF21, FGFR1, FGFR3, FGFR4, FGFRL1, FGL2, FHAD1, FHOD3, FILIP1, FJX1, FKBP10, FKBP7, FLI1, FLNA, FLNC, FMOD, FN1, FNDC1, FNDC3A,
FNDC3B, FNDC4, FNIP1, FOSL1, FOXA3, FOXJ1, FOXN3, FOXRED2, FRMD6, FRMPD4, FRYL, FST, FSTL1, FSTL3, FTH1, FTL, FTSJ3, FXYD6, FYN, FZD1, FZD3, FZD7, FZD8, G3BP1, GABBR1,
GADD45B, GALNT16, GALNT18, GALNT2, GALNT4, GAS1, GAS6, GAS7, GASK1B, GCC1, GCH1, GDF10, GDF11, GDF6, GFRA1, GFRA2, GGTA1, GJA1, GJB3, GJB4, GLI3, GLRB, GLRX, GLS, GMNN,
GNAI1, GNG13, GNL3, GOLIM4, GPC3, GPC4, GPC6, GPR153, GPR161, GPR176, GPR3, GPR85, GPRASP2, GPRC5B, GPRIN3, GPSM1, GPT2, GPX8, GREB1, GRIA3, GRIK3, GRWD1, GSDMD, GSTO1, GTF2F1,
GTF2F2, GTPBP4, GUCY1A1, GUCY1B1, GULP1, GXYLT2, GYPC, HACD1, HACD2, HAL, HAPLN3, HAS1, HAS2, HCRTR2, HDGFL3, HDX, HEATR1, HECW2, HEG1, HERPUD1, HEXIM1, HGF, HHIPL1, HIC1, HIPK3,
HMCN1, HMOX1, HNRNPAB, HNRNPH1, HOMER1, HPCAL4, HR, HS3ST1, HS6ST2, HSP90AA1, HSPA2, HSPA5, HSPA8, HSPG2, HSPH1, HTR1D, HTR2A, HTRA1, HUNK, HYAL1, HYAL2, ICAM1, ICOSLG, ID1, ID3,
ID4, IER3, IFFO2, IFITM10, IFT172, IGDCC4, IGF1R, IGFBP3, IGFBP4, IGFBP5, IGFBP6, IGFBP7, IGSF10, IKBIP, IKZF4, IL11, IL17B, IL20RA, IL4R, IL6, IL6ST, IL7, ILK, INAVA, INKA1,
INSYN2A, INTS13, INTS6, IPO5, IPO7, IRAG1, IRS2, IRX4, ISLR, ISLR2, ISM1, ITGA1, ITGA2B, ITGA3, ITGA5, ITGA6, ITGA8, ITGA9, ITGB1, ITGB2, ITGB3, ITM2A, ITPKB, ITPKC, ITPR1,
ITSN1, IVNS1ABP, JAG1, JAG2, JAK1, JAM2, JAM3, JDP2, JMJD1C, JMY, JPH1, JPH2, JUNB, KANSL1L, KBTBD11, KCNA1, KCNA2, KCNA6, KCNE4, KCNIP3, KCNJ2, KCNK2, KCNMB1, KCNQ5, KCTD15,
KCTD4, KDM6B, KHDC3L, KHDRBS3, KIAA1614, KIF1A, KIF5A, KIF6, KIRREL1, KIRREL3, KITLG, KLF10, KLHL21, KLHL29, KREMEN1, KRT14, KRT15, KRT17, KRT5, KRTAP16-1, KSR1, LAG3, LAMA1, LAMA2, LAMA3,
LAMB1, LAMB3, LAMC1, LAMC2, LAMC3, LANCL3, LARP1B, LARP6, LARS2, LAYN, LBH, LCAT, LCN2, LDHA, LEP, LGALS1, LGR4, LGR5, LHFPL1, LHFPL2, LIFR, LIMA1, LIMS2, LIPG, LIX1L,
LMNA, LMO1, LMO4, LMOD1, LMTK1, LMTK3, LOC728392, LOXL1, LOXL3, LPGAT1, LRCH2, LRIG1, LRIG3, LRP1, LRP3, LRP4, LRP6, LRP8, LRPAP1, LRRC17, LRRC4, LRRC4C, LRRC58, LRRC75B, LRRC8C,
LRRC9, LRRK2, LRRN3, LRRTM1, LTBP3, LTBP4, LUM, LUZP1, LUZP2, LYSET, LYVE1, MAFA, MAFB, MAFF, MAGEE1, MAGI2, MAK16, MALT1, MAMDC2, MAML2, MAMLD1, MAN1A1, MAN2A2, MAOB, MAP2K3,
MAP3K2, MAP3K20, MAP3K7CL, MAP6, MAP7D3, MAP9, MAPK6, MAPRE1, MAPT, MARCHF3, MARCKSL1, MARK1, MAT2A, MATN2, MATN4, MB21D2, MBNL1, MCAM, MCHR1, MDC1, MDK, ME3, MED13, MEDAG, MEF2C,
MEOX1, MFAP2, MFAP5, MGAT2, MGP, MICAL2, MICALL1, MKNK2, MKX, MMD, MME, MMP2, MORC4, MOXD1, MPDZ, MPHOSPH10, MPHOSPH8, MREG, MRM3, MSN, MSRB3, MTCL1, MTCL2, MTNR1B, MUC3A,
MVB12B, MYBBP1A, MYBPH, MYC, MYCBP2, MYCN, MYH10, MYH11, MYH9, MYL6, MYL9, MYLIP, MYLK, MYO5A, MYO9A, NAA30, NACAD, NALCN, NAMPT, NANOS1, NASP, NBL1, NCKAP5L, NCOA1, NCOA4,
NDRG1, NDRG4, NDUFAF4, NECTIN1, NECTIN3, NEDD4, NEDD9, NES, NETO2, NEURL2, NEXN, NF1, NFAT5, NFATC1, NFATC2, NFATC4, NFE2L2, NFIL3, NFIX, NFYB, NGFR, NHS, NHSL1, NHSL2, NIBAN1,
NID1, NID2, NIP7, NIPAL4, NKAIN3, NKD1, NKRF, NKX3-1, NKX6-2, NLE1, NLGN1, NLGN2, NOB1, NOL8, NOLC1, NOP14, NOP16, NOP2, NOP56, NOP58, NOPCHAP1, NOX4, NPAS3, NPM1, NPR1,
NPR2, NPTX1, NPTX2, NPY, NR3C1, NR4A2, NR4A3, NRCAM, NRG1, NRIP1, NRP2, NSG1, NT5DC3, NT5E, NTF4, NTN4, NTNG2, NTRK3, NUCLEOLIN, NUDT4, NUFIP2, NUMBL, NUP98, NXN, NYNRIN,
OAT, OBSL1, ODC1, OGN, OIT3, OLFML2A, OSGIN1, OSMR, OXSR1, OXTR, P2RX7, P3H1, P3H2, P3H3, P4HA1, PAF1, PALLD, PALM, PALM2AKAP2, PANX1, PAPLN, PAPPA, PAPPA2, PARD6G, PARM1,
PARVA, PAWR, PBX1, PBXIP1, PCBP4, PCDH10, PCDH18, PCDH7, PCDH9, PCDHGA11, PCDHGC3, PCF11, PCNA, PCP4L1, PCSK5, PDE10A, PDE12, PDE4B, PDE4D, PDGFC, PDGFRA, PDGFRB, PDGFRL, PDLIM3, PDLIM4,
PDLIM7, PDPN, PDZD2, PEAR1, PELI2, PFKP, PGF, PGM5, PHACTR2, PHF10, PHLDA3, PHLDB1, PI16, PIANP, PIM1, PITPNC1, PIWIL2, PKD1, PKD2, PKIA, PKNOX2, PKP1, PKP4, PLA2G7, PLA2R1,
PLAAT5, PLAGL1, PLAT, PLAU, PLCE1, PLCL1, PLCXD1, PLD1, PLEKHA4, PLEKHB1, PLEKHM2, PLEKHO2, PLIN4, PLOD2, PLPP1, PLPP3, PLPPR3, PLTP, PLXDC2, PLXNA4, PLXND1, PMEPA1, PMP22, POLR2L, POPDC2,
POR, POSTN, POU2AF3, POU3F1, POU6F1, PPAN, PPIC, PPP1R12A, PPP1R12B, PPP1R12C, PPP1R14A, PPP1R18, PPP1R3D, PPP2R2B, PPRC1, PRDM1, PRDM5, PRELP, PRICKLE2, PRKAR1A, PRKAR1B, PRKCA, PRKCQ, PRKG1, PRNP,
PROCR, PROS1, PRPS1, PRRG4, PRRX1, PRSS12, PRSS23, PRSS57, PSD, PSD2, PSPC1, PTBP1, PTCHD4, PTGIR, PTMS, PTPN14, PTPRE, PTPRM, PTPRS, PTPRT, PTPRU, PTTG1IP, PTX3, PURB, PWP2,
PXDC1, PXK, PXN, PYGO1, QKI, RAB20, RAB21, RAB27A, RAB39B, RAB43, RAB8B, RAI2, RALGDS, RAMP3, RARRES2, RASA3, RASL11A, RASL12, RASSF1, RASSF10, RBBP6, RBBP8, RBFOX3, RBM12, RBM18,
RBM38, RBMS1, RBMS3, RBP1, RBPMS, RCAN1, RCN3, RCSD1, RDH11, RECK, REEP3, RELN, RELT, REXO2, RFLNA, RFLNB, RGCC, RGL1, RGS10, RGS5, RHBDL3, RHOJ, RHOQ, RIC3, RIPK1,
RIPOR2, RMDN2, RNASE4, RNF122, RNF128, RNF149, RNF150, RNF43, ROR1, RPS2, RRP15, RRP9, RRS1, RSU1, RTL5, RTN1, RUFY4, RUNX1, RUNX2, RUSC2, RYBP, SACK1G, SAMD4A, SAP18, SARM1,
SASH1, SBSPON, SCN5A, SCN7A, SCNN1G, SCT, SCUBE3, SCX, SDC3, SDC4, SDK1, SDK2, SEC24D, SELENOM, SELP, SEMA3C, SEMA3D, SEMA5A, SEMA6D, SEPTIN3, SERPINB5, SERPINE1, SERPINF1, SERPING1, SERPINH1,
SERPINI1, SERTAD1, SESN2, SEZ6L, SFPQ, SFRP2, SFRP4, SGK1, SH2B2, SH2B3, SH2D5, SH3BGRL, SH3BP5, SH3PXD2A, SH3RF3, SHANK3, SHROOM3, SIMC1, SKI, SKIL, SLC12A4, SLC16A1, SLC16A10, SLC16A2, SLC16A3,
SLC16A7, SLC17A7, SLC1A3, SLC1A5, SLC20A1, SLC25A21, SLC27A6, SLC2A1, SLC2A13, SLC2A3, SLC2A4, SLC35D1, SLC35F1, SLC39A14, SLC39A8, SLC3A2, SLC41A1, SLC43A1, SLC43A3, SLC5A2, SLC5A3, SLC66A2, SLC6A15, SLC6A3, SLC6A6,
SLC6A8, SLC7A1, SLC7A11, SLC7A5, SLC7A6, SLC8A1, SLCO2A1, SLCO3A1, SLIT2, SLIT3, SLPI, SMAD1, SMAD6, SMAD7, SMARCA1, SMARCA2, SMARCA5, SMC1A, SMIM3, SMTN, SNAI2, SNCAIP, SNCG, SNED1, SNTB2,
SNU13, SOBP, SOCS1, SOCS3, SOD3, SORBS1, SORCS1, SOX4, SOX5, SOX8, SP4, SPAG9, SPARC, SPARCL1, SPATA25, SPEG, SPEM1, SPHK1, SPOCK2, SPOCK3, SPON2, SPRED1, SPSB1, SPTBN4, SRM,
SRPX, SRSF2, SRSF7, SRXN1, SSBP2, SSTR1, SSTR3, ST3GAL2, ST6GAL1, ST6GALNAC4, ST6GALNAC6, ST8SIA2, STAC2, STARD8, STARD9, STAT3, STAU1, STIM1, STON2, STOX1, STOX2, SUCO, SULF1, SURF2, SV2B,
SYDE1, SYDE2, SYNCRIP, SYNE1, SYNE2, SYNM, SYNPO, SYNPO2, SYT12, SYT3, TACC1, TAF4B, TAFA5, TAGLN, TAMALIN, TAS2R60, TBKBP1, TBX2, TCEAL3, TCF23, TCF7, TCF7L1, TEAD1, TENM2, TENM3,
TENT5C, TES, TESK1, TFAP2C, TFPI, TFPI2, TFRC, TG, TGFB1I1, TGFBR1, TGFBR3, TGIF2, THBD, THBS1, THBS4, THSD7A, TIAM2, TIMM9, TIMP2, TIMP3, TIPARP, TLE4, TLN1, TLR2, TM4SF1,
TMEFF2, TMEM130, TMEM132A, TMEM151B, TMEM179, TMEM198, TMEM200A, TMEM215, TMEM252, TMEM278, TMEM47, TMEM51, TMEM64, TMIGD1, TMTC1, TNFAIP6, TNFRSF11B, TNFRSF12A, TNFSF12, TNIK, TNS1, TNS2, TNS3, TNS4, TNXB,
TOB2, TOP1, TP53, TP63, TPBG, TPGS2, TPM1, TPM2, TPM4, TPPP, TPST1, TRABD2B, TRAF5, TRH, TRIB1, TRIL, TRIM29, TRNP1, TRO, TRPC1, TRPT1, TRPV4, TSC22D2, TSHZ2, TSHZ3,
TSPAN18, TSPAN4, TSPAN5, TSPOAP1, TSPYL2, TSR1, TSR2, TTC28, TTC7B, TUBA1C, TUBB2A, TUBB6, TWSG1, TXNRD1, TXNRD3, UAP1, UBASH3B, UBE2J1, UCP2, UGDH, UGGT2, UNC5B, URB2, USP11, USP13,
USP36, USP37, UST, UTP18, UTP4, UTRN, UTS2B, VASH2, VAT1L, VAV3, VCAM1, VCAN, VCL, VDR, VEGFA, VEGFC, VGLL3, VIM, VLDLR, VNN1, VSIR, VSNL1, VWA1, VWA2, VWA7,
WDR43, WFIKKN2, WIF1, WIPF3, WNT10A, WNT11, WNT2, WNT9A, WSB1, WSCD2, WTIP, WWTR1, XKR4, XPOT, XYLT1, YAP1, ZBTB1, ZBTB20, ZBTB35, ZBTB47, ZCCHC12, ZCCHC18, ZDBF2, ZFHX4, ZFP36L1,
ZFP36L2, ZFPM2, ZHX3, ZMYND8, ZNF146, ZNF35, ZNF354C, ZNF365, ZNF423, ZNF451, ZNF608, ZNF711, ZNF853, ZSWIM6
